BAY1125976_COLO 205
Homo sapiens, Harmonizome dataset Tahoe Therapeutics Tahoe 100M Perturbation Atlas

BAY1125976 perturbation in COLO 205 cell line (Tahoe Therapeutics)

Set type: drug perturbation
Association: gene-drug perturbation associations by differential expression of gene following drug perturbation
Measurement: gene expression by RNA-seq

Increased expression (100):
LMO7 LCN2 B2M AKAP13 TPT1 RNF213 SMAD3 EXT1 FTL SPTBN1 HSP90AA1 TSC22D1 PPP1R15A ENO1 ASPH IFI6 PKM PTMA MYH9 GCLC AREG NFAT5 HSP90AB1 ZSWIM6 RPL23
HKDC1 MACC1 ERN1 ITGA2 CYP3A5 TMSB10 DST KYNU SRRM2 EPSTI1 SIPA1L2 GULP1 MAP7 ACTG1 RAB7A CTNNA1 RPS6 INTS6 HLA-B TJP1 SYNE2 SP100 TMC5 LOC102724023 HIVEP2
CXCL8 IFI27 SIK3 EIF1 MX2 C6orf132 RPS3 TPI1 MT2A DNAJC3 PERP FNDC3B RPS8 RPL7L1 NPM1 HNRNPA2B1 MYO1E SLC38A1 DNAJC15 HLA-A MAP4K4 SEPTIN9 MCU RPL37A YWHAZ
CTNNB1 RPS19 RPL26 EFNB2 MUC20 BAIAP2L1 FNIP2 RPL19 HNRNPU PGK1 ANXA2 DIP2B SQSTM1 ARIH1 RPS17 DSCAM HLA-E LPP HSPA5 RPS27 IFIT2 ATP1B1 LDHA DNAJA1 KRT18

Decreased expression (100):
- BTBD9 (BTB domain containing 9)
- SNTB1 (syntrophin beta 1)
- ZMYND8 (zinc finger MYND-type containing 8)
- RNF43 (ring finger protein 43)
- TXNIP (thioredoxin interacting protein)
- CHST11 (carbohydrate sulfotransferase 11)
- PTEN (phosphatase and tensin homolog)
- RHOBTB3 (Rho related BTB domain containing 3)
- MBNL2 (muscleblind like splicing regulator 2)
- NRIP1 (nuclear receptor interacting protein 1)
- DIAPH3 (diaphanous related formin 3)
- ZMYM2 (zinc finger MYM-type containing 2)
- UTY (ubiquitously transcribed tetratricopeptide repeat containing, Y-linked)
- SREBF2 (sterol regulatory element binding transcription factor 2)
- NDRG1 (N-myc downstream regulated 1)
- RUNX1 (RUNX family transcription factor 1)
- UBAC2 (UBA domain containing 2)
- ZDHHC20 (zDHHC palmitoyltransferase 20)
- RBM39 (RNA binding motif protein 39)
- COG6 (component of oligomeric golgi complex 6)
- CPEB4 (cytoplasmic polyadenylation element binding protein 4)
- CCNL1 (cyclin L1)
- PTBP3 (polypyrimidine tract binding protein 3)
- LCORL (ligand dependent nuclear receptor corepressor like)
- MCTP2 (multiple C2 and transmembrane domain containing 2)
- ZBTB20 (zinc finger and BTB domain containing 20)
- N4BP2L2 (NEDD4 binding protein 2 like 2)
- VOPP1 (VOPP1 WW domain binding protein)
- AP3B1 (adaptor related protein complex 3 subunit beta 1)
- P4HA1 (prolyl 4-hydroxylase subunit alpha 1)
- P4HB (prolyl 4-hydroxylase subunit beta)
- PCK1 (phosphoenolpyruvate carboxykinase 1)
- RNF149 (ring finger protein 149)
- GRAMD2B (GRAM domain containing 2B)
- TMEM62 (transmembrane protein 62)
- PRELID2 (PRELI domain containing 2)
- EHF (ETS homologous factor)
- DDX17 (DEAD-box helicase 17)
- GRK3 (G protein-coupled receptor kinase 3)
- BCLAF1 (BCL2 associated transcription factor 1)
- GRIN2B (glutamate ionotropic receptor NMDA type subunit 2B)
- ZNRF3 (zinc and ring finger 3)
- METTL15 (methyltransferase 15, mitochondrial 12S rRNA N4-cytidine)
- POLR2A (RNA polymerase II subunit A)
- H1-0 (H1.0 linker histone)
- SCARB1 (scavenger receptor class B member 1)
- RAD51B (RAD51 paralog B)
- MBD5 (methyl-CpG binding domain protein 5)
- LRBA (LPS responsive beige-like anchor protein)
- TC2N (tandem C2 domains, nuclear)
- PLSCR1 (phospholipid scramblase 1)
- GPRC5A (G protein-coupled receptor class C group 5 member A)
- CDC42BPA (CDC42 binding protein kinase alpha)
- TOP2A (DNA topoisomerase II alpha)
- SBF2 (SET binding factor 2)
- TMPRSS4 (transmembrane serine protease 4)
- FUT8 (fucosyltransferase 8)
- CDC42SE2 (CDC42 small effector 2)
- VPS13B (vacuolar protein sorting 13 homolog B)
- AHI1 (Abelson helper integration site 1)
- SPG11 (SPG11 vesicle trafficking associated, spatacsin)
- USP3 (ubiquitin specific peptidase 3)
- IFT88 (intraflagellar transport 88)
- NPSR1 (neuropeptide S receptor 1)
- BRCA2 (BRCA2 DNA repair associated)
- MECOM (MDS1 and EVI1 complex locus)
- HDAC4 (histone deacetylase 4)
- USPL1 (ubiquitin specific peptidase like 1)
- PDK3 (pyruvate dehydrogenase kinase 3)
- PCCA (propionyl-CoA carboxylase subunit alpha)
- RBPJ (recombination signal binding protein for immunoglobulin kappa J region)
- IGF1R (insulin like growth factor 1 receptor)
- MKI67 (marker of proliferation Ki-67)
- SMC4 (structural maintenance of chromosomes 4)
- NAALADL2 (N-acetylated alpha-linked acidic dipeptidase like 2)
- GFPT1 (glutamine--fructose-6-phosphate transaminase 1)
- HELZ (helicase with zinc finger)
- CD46 (CD46 molecule)
- ATP2C2 (ATPase secretory pathway Ca2+ transporting 2)
- PARP4 (poly(ADP-ribose) polymerase family member 4)
- RAD54B (RAD54 homolog B)
- NCKAP5 (NCK associated protein 5)
- EGLN3 (egl-9 family hypoxia inducible factor 3)
- FNDC3A (fibronectin type III domain containing 3A)
- MON2 (MON2 regulator of endosome-to-Golgi trafficking)
- ETNK1 (ethanolamine kinase 1)
- SEC24D (SEC24 homolog D, COPII component)
- HBS1L (HBS1 like translational GTPase)
- RFC3 (replication factor C subunit 3)
- TMEM263 (transmembrane protein 263)
- TUBGCP3 (tubulin gamma complex component 3)
- TMEM39A (transmembrane protein 39A)
- NCOA2 (nuclear receptor coactivator 2)
- MEF2A (myocyte enhancer factor 2A)
- PAN3 (poly(A) specific ribonuclease subunit PAN3)
- HIVEP3 (HIVEP zinc finger 3)
- UBR2 (ubiquitin protein ligase E3 component n-recognin 2)
- IL20RA (interleukin 20 receptor subunit alpha)
- CLYBL (citramalyl-CoA lyase)
- TNS4 (tensin 4)
